Organism: Homo sapiens
Source: Harmonizome dataset Carcinogenome Chemical Perturbation Carcinogenicity Signatures
Set type: small molecule perturbation
Association: gene-small molecule perturbation associations by differential expression of gene following small molecule perturbation
Measurement: gene expression by L1000 assay

Increased expression (11):
FKBP14, CXCR4, ST3GAL5, CCDC85B, ST6GALNAC2, SGCB, HBA1, NOSIP, LY86, SLC25A13, TOMM34

Decreased expression (8):
- TM9SF2 (transmembrane 9 superfamily member 2)
- CANT1 (calcium activated nucleotidase 1)
- ATF5 (activating transcription factor 5)
- CREB1 (cAMP responsive element binding protein 1)
- PPP2R3C (protein phosphatase 2 regulatory subunit B''gamma)
- ATP11B (ATPase phospholipid transporting 11B (putative))
- YWHAQ (tyrosine 3-monooxygenase/tryptophan 5-monooxygenase activation protein theta)
- RAI14 (retinoic acid induced 14)

Gene list: CRCGN017_MCF10A.TP53.M_24H:O05
UnTrt perturbation at 24 h in MCF10A.TP53.M (Carcinogenome)
